BA-09-ZX42_1uM
Homo sapiens, Harmonizome dataset NIBR DRUG-seq U2OS MoA Box Gene Expression Profiles

Dose=1uM, 4-(Phenylamino)benzoic acid (Novartis, 292331)

Link: https://pubchem.ncbi.nlm.nih.gov/compound/292331
Set type: drug perturbation
Association: gene-drug perturbation associations by differential expression of gene following drug perturbation
Measurement: gene expression by RNA-seq

Increased expression (3):
- DDTL (D-dopachrome tautomerase like)
- ELOB (elongin B)
- RPL38 (ribosomal protein L38)

Decreased expression (6):
- FZD9 (frizzled class receptor 9)
- MAGED1 (MAGE family member D1)
- UBAP2 (ubiquitin associated protein 2)
- QRICH1 (glutamine rich 1)
- ZNF446 (zinc finger protein 446)
- MYL6 (myosin light chain 6)
